# AD-94-TN76_1uM

Organism: Homo sapiens
Source: Harmonizome dataset NIBR DRUG-seq U2OS MoA Box Gene Expression Profiles
Set type: drug perturbation
Association: gene-drug perturbation associations by differential expression of gene following drug perturbation
Measurement: gene expression by RNA-seq

Dose=1uM, Probucol, Serine Protease Hepsin Inhibitors;ABCA1-mediated cellular lipid efflux inhibitor;Antioxidants targeting ABCA1, HPN (Novartis, 4912)

Increased expression (2):
- TAGLN3 (transgelin 3)
- PLK5 (polo like kinase 5 (inactive))

Decreased expression (1):
CDA

Link: https://pubchem.ncbi.nlm.nih.gov/compound/4912
